Carboplatin-6 mg/kg in Saline-Rat-Bone marrow-0.25d
Rattus norvegicus, Enrichr library DrugMatrix

Set type: genes differentially expressed in rat or human cells and tissues after a compound
Resource: https://ntp.niehs.nih.gov/drugmatrix/

Up-regulated or higher (271):
Cd48, Qki, Txn1, Cr1l, Ifit1, Nlgn2, Hnrnpk, Mrpl43, Mtpn, Rpsa, Hmgb1, Tacc3, Immt, Rhog, Mpst, Ldhal1, Lsm5, Araf, Rps20, Med1, Cdip1, Arl8b, Lage3, Ybx3, Rab21,
Smim14, Rab5if, Tnf, Rpl13a, Ccnl1, Mrps5, Slc40a1, Mtmr2, Mrps30, RGD1561181, Scn4a, Emb, Foxn3, Esd, Lgals3, Ivns1abp, Txnip, Tsc22d4, Stt3b, Ccl6, Maf, Pon2, Nnt, Ccni, Vim,
Acyp1, Ccna2, Rad23b, Alox15, Gsr, Gdi2, Ankrd13c, Rrp7a, Timm23, Llph-ps1, Ibsp, Tram1, Ppp1cb, Rps11, Sars1, Vdac3, Popdc2, Bkgd, Faap24, Eef1g, Gripap1, Dusp2, Cd1d1, Manf, Vamp2,
Clta, Atp5f1c, Rps5, Kcnmb1, Capn15, Rpl29, Asic3, Ssr2, Cdca4, Ghdc, Mmp2, Tnfsf13, Mdh2, Rps19, Glod5, Selenoh, Nptxr, Cdv3l1, Gpnmb, Nxt1, Myl11, Hsbp1, Cfl1, Rps8, Fech,
Lrba, Jchain, Dusp7, Gins1, Pdcd6ip, Lyl1, Atp5pb, Mgat3, Snx3, Mki67, C1h11orf58, Tpt1, Ppp2r1b, Selenof, Pecr, Tmed7, Fth1, Zfp638, Bri3, Tfrc, Dapk1, Uba2, Rnf130, Amfr, Farsb,
Lyz2, Rack1, Snrpel1, Lmo4, Col1a1, Ca2, Nipsnap3a, Mthfd2, Ubr7, Cd36, Rpl35a, Copb2, Srgn, Hnrnpf, H2ax, Kcna2, Tgoln2, Spon2, Memo1, Dnaja2, Nop10, Nfe2, Dnajc9, Ddx6, Psenen,
Ggh, Tmed9, Tspan3, Ndufv2, Tmcc2, Cenpt, Fmnl3, Uqcrh, Dnajc8, Selenow, Mrpl27, Rac1, Lsm12, Cd63, Ppp4r3a, Acta2, Prps1, Rnasek, Ssb, Shmt2, Serpini2, Phf2, Pnrc2, Cxxc5, Gmfg,
Pabir1, C1qc, Dstn, Bpgm, Sub1, Calm2, Banf1, Parp2, Stradb, Hp, Incenp, Gabarap, Thrap3, Myadm, Pola2, Ckm, Zfp598, Baat, Prim1, Fundc1, Ptcd3, Ranbp9, Ndufs6, Nme2, LOC685548,
Sdf4, Rpl32, Eif3h, Ubl3, Ptpn11, Tacr1, Pcbp1, Zc3h15-ps3, Thada, Vps51, Asxl1, Lypla2, Gsta2, Rps7-ps20, C17h6orf62-ps1, Acta1, Rbm3, Hspe1, Tyms, Rrm1, Cs, Atp5mf, Cd44, C1qbp, Racgap1,
Hrg, Pld2, Rnf10, Gclm, Nek9, Ccz1, Bst1, Hmga2, RBMXRT, Arf4, Atp6v1a, Usp1, Apoa1, Ube2b, Dynll1, Sec11a, Fam117a, Mier1, Ddx42, Katnbl1, Rpp14, Son, Lcp1, Mmp14, Cdc42,
Cdc25b, Psma6, C5ar1, Yipf4, Pfdn5, Hmbs, Gldc, Pacc1, Inhbe, Alpk3, Sptbn1, Atp5po, Papola, Top1, Cdkn2c, Cul3, Supt16h, Galnt2, Ssx2ip, Adora3, Mapk14

Down-regulated or lower (329):
Prcc, Psmb7, Ypel3, Arf5, Ankrd13a, Copz1, Rpl39, Rps6, Mrpl28, Emc6, Hal, Psmb3, Tmem256, Anapc15, Pan3, Mrfap1, Psme4, Rpl10a, Ap2m1, Fam120a, Rps17, Atg101, Tbc1d2b, Akt2, Pgap6,
Cfap141, Nop53, Kat2b, Sumo3, Arhgef3, Med20, Mag, Tor1aip1, Rps3a, Rab29, Xpo1, Arrdc1, Vdac2, Zc3h7a, Gata1, Hspa8, Lamp1, Mbd3, Erp29, Stmn1, Brpf1, Rasa3, Lsm14a, Polr2c, Cnot8,
Ddx39a, Otud4, Gtpbp2, Ccdc12, Gda, S100a9, Tyrobp, Fcnb, Zdhhc16, Cnot9, Plac8, Fgl2, Zup1, Btf3, Tmem134, Ppil3, Cabin1, Odc1, S100a4, Actl6a, Rpl12, Vps36, Sdf2l1, Trak2, Slc66a2,
Usp33, Kifc1, Dpp7, Tln1, Gnb1, Xpo7, Isca1, Deaf1, Emc3, Ctdsp1, Cc2d1b, Prdx2, Bnip3l, Srsf5, Phb2, Mvk, Atp6v0b, Ubqln1, LOC366772, Bloc1s2, Dennd4b, Fermt3, Col10a1, Ddx27, RT1-Da,
Eif5, Cnppd1, Rassf5, Eef1b2, Septin2, Lcn2, Cxcl12, Rpp30, Psmc4, Prf1, Gss, Ctbp1, Ccne1, Cggbp1, Dhrs1, Ubl4a, Map2k5, Lsm8, Smco4, Ywhag, Usp7, Cdc45, Tubb4b, Csde1, Stmp1,
Furin, Setd1a, Pnp, Psmc2, Pik3cd, Abtb1, Bltp1, Ptpn18, Serp1, Tmpo, Csrp1, Mob2, Skap2, Fancd2, Kansl2, Rfx7, Ndufb8, Ccr5, Bcas2, Tusc3, Tmem50a, Hck, Minpp1, Capn1, Atp6v1h,
Ldha, Psmb10, Ptpa, Bud23, Cops4, Syk, Stat2, Triobp, Slc14a1, Serpina3m, Prpsap2, Nsun2, Cyb561a3, Bag6, Itm2c, Hmgn3, Wipf1, Rab4b, Papss1, Ppp1ca, Ppp1r18, ARD1, Ostf1, Alas2, Sae1,
Atg4b, Hmgn1, Srd5a3, Isyna1, Ucp2, Prpf4b, Arl4a, Gstp1, Clk4, Crebbp, Rhoc, Rab11a, Puf60, Ncaph2, Rps15, Atp6v1c1, Bach1, Kel, Tcp1, Uso1, Pla1a, Bap1, Srp68, Ddx1, Psmd4,
Cotl1, Prph, Lig1, Mat2b, Rpl6, Atp1a3, Khk, Acadvl, Rapsn, Msrb1, Arap1, Abcb6, Rexo2, Kcnn4, Bsg, Pom121, Prg2, Mpp1, Psmd3, Padi3, Guk1, Myh9, Rgr, Dus1l, Tnpo3,
Cnn2, Nkg7, Ip6k1, Pts, Cd53, Limd2, Tprg1l, Tollip, F5, Marf1, Slc7a7, Ptp4a3, Git2, Tle5, Zfand6, Samm50, Septin1, Pmvk, Stk10, Lsp1, Mif, LOC682398, Ythdf1, Cops9, Arpc1a,
Gadd45a, C20h6orf136, Rnpep, Tuba1b, Lamtor1, Ubqln4, Manbal, Lgals3bp, Ncln, Use1, Arhgef12, Habp4, Fcna, Gusb, Alad, Eif3g, Dazap1, Gar1, Sparc, Sirt7, Ezh1, Cavin2, Usf2, Il16, Orm1,
Sdhb, Rnps1, Rbbp7, Anp32e, Wdr83os, Sf3b2, Hbs1l, Gpsm3, Mkrn1, Paxx, Nipsnap1, Kntc1, Unc93b1, Mta2, Hdac1, Ciao2a, Slpi, Cndp1, Cenatac, Lyar, Ywhah, Anapc2, Dnase1l3, Taldo1, Atg16l1,
Psmd13, Map4k2, Hmgb2, Cnpy3, Aif1, Eif4a1, Ndufa5, Sft2d1, Numa1, Irf9, Rmnd5a, Xpo5, Mgst1, Flna, Babam1, Spc24, Prc1, Zc4h2, Tmem14c, Abcb10, Eif2s1, Pias1, Isca2, Hspa5, Rsad2,
Anapc11, Unc119, Mepce, Akr1a1
